Organism: Mus musculus
Source: Enrichr library RNAseq Automatic GEO Signatures Mouse
Set type: genes differentially expressed between conditions of a GEO RNA-seq study

Up-regulated or higher (250):
Abca2, Abca8a, Abcc4, Abhd14b, Abhd6, Acaa1b, Acox2, Acsbg1, Acsl4, Acsl5, Adam17, Aftph, Alcam, Angptl2, Ank, Ank1, Antxr2, Aox1, Arhgef3, Arpc5l, Asah2, Asb13, Atf3, Atf5, Atmin,
Atp8a1, Atrn, Avl9, B4galt4, BC030336, Bcl7a, Bri3bp, Btnl12, Cadm1, Camk1d, Camk2n1, Cbr1, Cbs, Ccpg1, Cd300lb, Cdh13, Cdk14, Chchd10, Chrnb2, Clcc1, Cln5, Coro6, Creg1, Cx3cl1, Cygb,
Cyp4f13, Cyth3, Dbp, Ddr2, Dhtkd1, Dip2c, Dlx3, Dnal1, Dnase2a, Dnm1, Dock9, Dop1b, Dpy19l4, Dynlt2b, Dzip1, Egr3, Ehhadh, Eln, Elovl3, Enpp2, Enpp5, Entpd5, Epas1, Ern1, Etv1,
Etv5, Fa2h, Fads1, Fam161b, Fam81a, Fgd6, Fgf2, Fnbp1, Fnip1, Foxred2, Frrs1, Fth1, Gabarapl1, Gadd45a, Galnt12, Galnt15, Gclc, Gdf11, Gdpgp1, Gem, Git1, Gm13340, Gm15429, Gnpda1, Gnptg,
Grina, Gsta4, Gstm1, Gxylt1, H2-K1, Habp4, Helq, Hivep3, Hmox1, Cpd, Hpd, Hsd17b7, Id2, Ifi30, Ifih1, Ifit1, Inpp1, Insig1, Irx2, Itgad, Itgb3, Itih4, Itm2b, Ivns1abp, Jak2,
Jun, Kcmf1, Kctd6, Klf15, Krt13, Lamp2, Lrp8, Lrrc17, Mcoln1, Mef2c, Megf10, Mettl28, Mgat5, Mgp, Mocs1, Mreg, Mxd1, N4bp2l1, Naa60, Neo1, Neu1, Nhsl3, Notch1, Npc1, Nptx1,
Nqo1, Nr1d2, Nrn1, Nrp2, Ogt, Olfm1, Onecut2, P2rx3, Pbld2, Pcdh1, Pcnx1, Peg3, Peli2, Peli3, Per3, Pgap6, Pgm2l1, Phex, Pir, Pla2g7, Plbd2, Plekha6, Plekhn1, Plpp6, Ppara,
Ppm1k, Ppp1r14c, Ppp1r15a, Ppp3ca, Ppt1, Prkaa2, Prkca, Prkce, Prpf40b, Ptgir, Ptprg, Ptprm, Ptprn, Rad54b, Ranbp9, Rassf6, Rhbdd1, Rnf11, Rnf149, Rnf185, Rps12-ps9, Sat1, Scd3, Septin6, Spp1,
Shc2, Sipa1l2, Sirpa, Slc22a23, Gda, Slc25a37, Slc44a1, Slc46a3, Slc48a1, Slc6a6, Smad9, Smim14, Smurf1, Sned1, Snx9, Socs7, Sox5, Sparcl1, Sppl2a, Spred1, Spred2, Spry4, Stx16, Syde2, Tex2,
Tfdp2, Tgoln1, Tmbim6, Tmeff1, Tmem231, Tmem50b, Tmem62, Tmod1, Tpp1, Traf6, Trib3, Trim66, Tsku, Ttbk2, Txndc16, Ugt1a6a, Ugt1a6b, Unc13a, Vipr1, Vipr2, Xkr8, Ypel2, Ypel3, Zfp112, Zfp652

Down-regulated or lower (250):
Thbs2, Masp1, Cyp1b1, Ly6a, Bnc2, Lims2, Slc16a3, Adm, Rgs16, Tpm2, Ilk, Adam11, Micall2, Fosl2, Fads3, Coch, Dusp8, Rassf1, Stat6, Lpgat1, Tpm4, Eif4ebp1, Radil, Eno1b, Dpep1,
Rcn3, Mrpl54, Nexn, Bach2, Snrpa1, Slc25a24, Ogn, Actg2, Itga11, Aldh1a1, Tubb2b, Ppl, Glipr2, Lxn, Ptx3, Clca3a1, Rpl10a-ps1, Kpnb1, Cthrc1, Loxl2, Lep, Gjb2, Steap1, Rgs4, Dpysl3,
Rasgrp3, Il4ra, Chd3, Bub1b, P4ha2, Capn2, Crabp2, Adcy5, Mcam, Cnn2, Dclk1, Ccn4, Ldb3, Myl6, Eif1a, Timp1, Klra4, Serpine1, Amotl2, Tmem45a, Slc17a1, Vgll3, Prelp, Kif23, Tll1,
Zyx, Alox5ap, Col2a1, Klf2, Rnd3, Flna, Emp1, Fgd3, Adamts5, Nipsnap1, Krt19, Marcksl1, Tgm2, Abcd2, Tagln, Thbs1, Anxa3, Adh7, Gpx1, Col6a5, Bmp4, Cnn1, Osr1, Plk2, Ptprq,
Pdlim4, Mylk, Cxcl5, Postn, Siglecg, Sack1a, Gtse1, S100b, Actb, Ccn3, Cdh3, Ak1, Lrrk1, Fbln2, Has2, Sfrp2, Anxa2, Nfil3, Crabp1, Diaph3, Cbln1, Prag1, Siglec1, Flnc, Loxl4,
Efnb2, Manf, Bcat1, Msln, Ccn5, Tpm1, Ccdc9b, Lrrc32, Tubb3, Atp9a, Myocd, Cemip, Prss23, S1pr1, Efemp2, Sctr, Itih2, Il33, Acta2, Ccl9, Pif1, Marcks, Cdc42ep5, Aldh1a7, Klhdc8a,
Plekha2, Mthfd1l, Smpd3, Tsc22d3, Sulf1, Ablim1, Krt7, Il6st, Cfap100, Col1a2, Csrp1, Dram1, Ccn1, Cited2, Myh9, Rap1gap2, Ly6c1, Apob, Nek6, Pakap, Medag, Fblim1, Cxadr, Ajuba, Pappa,
Eif5a, Lox, Tjp2, Ptgis, Rin1, Ptgs2, Acot9, Dbn1, Hp, Lurap1l, Csrp2, Cryab, Mfap2, Xbp1, Tent5b, Septin11, Il1rl1, Cdkn1c, Lmod1, Ccnd1, Nes, Fscn1, Tuba1a, Nuak2, Arsj,
Dcn, Sncg, Lctl, Wwc1, Synpo2, Cdc42ep2, Npr3, Ankrd1, Inhba, Htra3, Sfrp1, Cbr2, Gask1b, Myl9, Serpinh1, Rpl30-ps10, Plod2, Ccl2, Lmcd1, Rhou, Fbn1, Igfbp2, Cish, Il1rn, Ccn2,
Nrg1, Arsi, Sh2d4a, Arhgdia, Ccl7, Plau, Ism1, Dscam, Lgals1, Fam20a, Acot7, Adcyap1r1, Plec, Grem2, Vim, Pimreg, Lsp1, Kcnj3, Btg2, Pkp2, Wnt2b, Myl12a, Pdlim1, Timp3, Angptl4

Gene list: Actomyosin-Mediated Tension Uncoupled Respiration GSE109829 3
Study: GSE109829
